Organism: Homo sapiens
Source: Enrichr library L1000 Kinase and GPCR Perturbations
Set type: genes differentially expressed after knockdown, knockout, mutation or overexpression of the named gene
Resource: https://clue.io/

Up-regulated or higher (300):
PLPP1, GCN1, MCF2, STAP2, RBM26, KIAA0319L, ATP6V0E1, ARID4B, PRKAA2, SLC22A3, RPS23, ATP11A, ART3, SEMA3D, NEURL1, PIPOX, ZNHIT3, DNPEP, DCAF13, CCNK, CD101, DBP, SLC49A3, NAGPA, BMP6,
ZNF7, EIF1B, RPS19, MYH15, MADD, GCGR, FZR1, EDDM3A, ZNF384, HIP1R, MRPS11, DENND5B, KRT3, CCL5, WDR74, NUP155, CLASP1, EEF1A1, NTRK3, DDO, GOLPH3, PHC3, ALMS1, ZIC4, SIGLEC1,
CCT6B, POLR3B, FAABTP, GPR4, MAGI1, PCNX2, HYAL3, GRIA3, OLA1, RPS10, NFE2L2, SFI1, TSR1, MIEF1, CASP5, PKDREJ, RPLP2, CLEC3B, RPL14, RPS4X, IBA57, RPL21, OPN3, ITGA9, FETUB,
PURA, HSD3B2, RNASEH1, AJAP1, SDHD, GADD45A, EPHB4, EEF1G, GMPPA, HOMER1, CCDC134, HNF4G, RPL41, EPB41L4A-DT, RPS16, RYR3, PPP2R2B, ZNF492, FAM89B, C4BPB, MED24, RPS5, RASSF1, GHR, PSMB2,
AAR2, OAZ1, P2RX5, KBTBD4, CDC40, LHCGR, RPS21, WDR25, ZKSCAN5, COQ6, FAM222B, VPS4A, CADPS2, TIMM23, MTRF1L, C22orf46P, CCT8L2, STIMATE, ZFAND5, RPL35A, SPATA6, S1PR1, SNAP91, PLSCR4, CFAP410,
P2RX3, SLC18A2, EMC9, TRD, ASMT, FOXB1, LBX1, PPP4R4, RPL39, BUD31, ZNF544, CFAP70, SYTL2, GALR1, GPRIN2, RPL37A, TDRD7, RPS6KB2, F2RL3, CHRDL1, TMEM255A, RPL27A, F2, CNNM1, MIPEP,
ACTA1, UBP1, PLXND1, RPS13, PPM1A, IRX4, ALOX15B, CHRNB2, RPL24, CPPED1, FDXR, FLJ21369, MUC3B, HCN2, GDPD5, SLC6A5, TNP1, WARS2, COBL, CARM1, RPS12, RPL37, STK24, RPS3A, ZSCAN12,
HTR7, UGGT1, P4HTM, MBNL2, SIGLEC7, FRK, TMEM94, RPS18, IPCEF1, REV3L, MCOLN1, FBL, ABCG1, TRAF3IP3, ZNF408, KAT5, UQCR11, SMIM14, PMS2P2, FAM184A, UBC, KBTBD2, MED27, MBD2, ZC2HC1C,
RBFA, HS3ST3B1, FOXD2, KLF11, OTUB1, CYLC1, ZNF446, CORT, GADD45GIP1, TMPRSS5, DENND5A, NEU2, RPL27, KCNJ14, POU3F1, RNF216, ASIC3, ID2B, TRIM31, KIAA1654, ADAMTS5, NRG2, RBM4B, CES1, DLC1,
RHBDL1, FAS, SMAD6, ING1, RPS15A, ATP5F1A, GMEB2, RPLP0, RPS8, EML3, PSMD11, WWP2, CDK5R2, CDK13, RCAN3, PARP3, PLCH1, RPLP1, GNG3, CMKLR2, FAT2, ZNF3, RPL7A, TAPBP, SCIN,
SLC61A1, NAA35, BMP4, RHOA, UQCR10, AQP6, POM121L9P, RPL9, ANG, SP2, KCNA10, ABCB8, RPS29, FASTK, MBL1P, GTF3C1, CPEB3, CPN2, KIF25, HTR5A, SMAD2, SLC12A4, SPP2, LOC647070, POLR2A,
IP6K1, TXN2, RPL30, AAK1, SHCBP1L, ATXN2, ILKAP, TPT1, GEMIN7, LOC729799, MTMR10, EDDM3B, ADRB1, FNDC8, RPL23A, HNF4A, RPL32, RASGRP2, GAS2, IL3, BMPR1A, RPL13A, NXF2, RPS24, NECAP2

Down-regulated or lower (300):
AAGAB, ABCC2, ABHD8, ACADVL, ACOX1, ADA, ADAM20, AK1, AKAP5, AKR1C4, AKR7A3, ALOXE3, ALS2CL, AMELY, ANKRD36, ANKS1B, AP2A2, APTX, ARHGEF11, ASB1, ATF7, ATP2B4, ATP6V1G2, BACE1, BBOF1,
BBS7, BCKDK, BCS1L, BDNF, BICD1, BIN2, BIRC5, BLZF1, BRIP1, C11orf16, C14orf132, CACTIN, CACYBP, CAPN10, CASKIN2, CASP8, CASR, CBX1, CBX5, CC2D1A, CCDC30, CD44, CD68, CDK3, CELA2A,
CENPB, CHCHD3, CHRNA6, CIDEC, CIRSR, CLTB, CNGB3, COL3A1, COX16, CRLF2, CRTC1, CTDSP1, CTSK, CUL7, CYB5R1, DAPK2, DCLRE1B, DCP2, DGCR11, DNAH2, DNMT3L, DOCK1, DOCK2, DOCK5, DOCK9,
DPY19L4, DUS4L, DZANK1, EFCAB14, EID1, EIF5A2, ELL2, ENOPH1, ENTPD1, EPHA5, EPYC, ERAP1, FAF2, FAM193B, FAM66D, FBXL18, FGF23, FILIP1L, FLJ20712, FMR1, FN1, FOXRED2, FURIN, GAB1, GABARAPL2,
GDPD2, GIN1, GLYAT, GMNN, GPR27, GPR50, H2BC15, HDDC2, HERC3, HIRIP3, HIVEP3, HUS1, IDE, IDH3G, IFT88, IKBKB, IL24, IQGAP1, IRF2BP1, IRF3, ITPA, ITSN1, JAK2, KANK3, KATNBL1,
KCNMB3, KIAA0930, KIF2A, KIR2DL5A, KLF8, KLK11, KRT36, KRT8P12, L2HGDH, LCE2B, LINC00652, LOC100507284, LOC51145, LRRC37BP1, LRRK1, LTB, MAPKAPK5-AS1, MED15, MELTF, MEOX2, MITF, MMP13, MMP19, MPL, MPV17,
MRC2, MRPL48, MTMR11, MTX2, NAA11, NABP1, NACA2, NCKIPSD, NEK1, NFS1, NHLH1, NOP16, NOS1, NPY2R, NUDT6, NVL, OR12D2, OR1A1, OR52A1, OR5I1, ORC5, P2RX4, PADI4, PAPOLG, PARVA,
PCDHGA9, PCNA, PECR, PELP1, PHLDA1, PIGL, PIM1, PITX3, PLIN2, PLK4, PLXNA1, POLR1E, POLR2J, POLR3F, POLR3K, PRB3, PRELID3B, PSG11, PSMD2, PSORS1C1, PTCD1, PTGES2, PTPN11, PTPN12, PTPN9,
PUM3, PXN, RABL3, RAD54B, RAN, RASA1, RASSF8, RENBP, RFPL2, RFPL3, RGCC, RHO, RNASE1, RNASEH2B, RNASEL, RNF115, RORB, RPE, SCARB2, SEMA7A, SERPINB5, SERPINF1, SH3PXD2A, SH3TC2, SHOX2,
SHPK, SIRT3, SIRT5, SLC14A2, SLC1A5, SLC25A11, SLC35F6, SLC39A9, SLC6A4, SLC6A7, SLC7A8, SMG7, SMPD1, SNAP23, SNHG20, SNUPN, SP4, SRCAP, SRPX2, ST3GAL2, ST8SIA3, STAM2, STAU2, STUM, STYXL1,
TAF1A, TAF5, TAF6, TAGLN, TCF12, TEDAR, TEP1, THUMPD2, TIPRL, TMA16, TMEM41B, TMEM59L, TOLLIP, TPR, TPST2, TRAPPC8, TRIM10, TRIM23, TRIM3, TRIP11, TRPV2, TSPO2, TTC3, TUBB3, UBE2L6,
UBE2O, UBR5, UBXN4, URB1, URGCP, USP32, VEGFA, VPS28, VPS45, VPS52, VRK2, WDHD1, WIZ, WSB1, XRCC4, YY2, ZC3H11A, ZFP2, ZFP69B, ZKSCAN3, ZMYM6, ZNF133, ZNF224, ZNF286A, ZSWIM1

Gene set: PAK3 knockdown 96h HEPG2
